# MRGBP

Organism: Homo sapiens
Source: CM4AI KOLF21J CRISPRi Gene Perturbation Atlas, Harmonizome

Up-regulated genes (323):
A1CF, AANAT, ABHD14A, ABO, ACER1, ACTG1, ADGRG1, ADH1C, AKR1B1, ALDH3A1, AMIGO1, ANKRD34A, ANPEP, ANXA8, AOC1, ARID5B, ARL5C, ARSI, ASB9, ATP6V1G2, B3GNT3, BOLA2, BTNL2, C10orf105, C11orf87,
C15orf62, C1orf216, C1QTNF6, CACNG2, CALHM3, CALU, CAPNS2, CBFA2T3, CCDC17, CD27, CD7, CELSR2, CFAP144, CFAP65, CFP, CHD5, CHRD, CHRFAM7A, CHRNA6, CLCA4, CLDN5, CLEC7A, CLIP4, CLMP, CNRIP1,
COL17A1, COL5A3, CRB1, CRIPTO3, CSTA, CTXN2, CXCL1, CXCL2, CYLC1, CYLD, CYP26C1, CYS1, DAB1, DBH, DCAF4L1, DCDC2, DDX28, DDX43, DEFB106B, DLGAP2, DNAJB4, DPPA2, DUSP10, DUSP13B, DUSP8,
DYNAP, DYNC2I1, DYNLT2B, ECEL1, ENTPD3, ENTPD8, EPOR, ERAS, ERVW-1, ESAM, EXOC3L1, F2RL2, FADS6, FAIM2, FAM151A, FBRS, FBXO32, FCN3, FERMT2, FFAR4, FGGY, FGR, FMO2, FPR2, FRMPD1,
FXYD3, FZD1, FZD9, FZR1, GAD1, GATA5, GGACT, GJA5, GLOD5, GOLGA8K, GP1BB, GPBAR1, GPR68, GPRIN3, GPX4, GREP1, GSDMA, H2AC6, H2BC11, HCRTR2, HELT, HES4, HES7, HIGD1B, HK3,
HLF, HTR6, ICAM5, IGFL2, IL1R2, IL40, IL9R, INHBB, ITGA2, ITGB1BP2, ITIH6, JCHAIN, JUND, KASH5, KAZN, KCNE4, KCNH3, KCNH4, KCNJ15, KCTD3, KIAA0825, KISS1, KL, KLF5, KLHL1,
KLRF1, KRTAP5-5, LAMP3, LCAT, LGALS9, LHX6, LOC124900192, LOC124902436, LOC124909439, LOXL1, LRRC25, LRRC26, LRRC43, LYPD1, MACROD2, MARCHF4, MC5R, MDFIC2, MESP1, MGAT2, MROH5, MRPL32, MUC1, MXRA5, MYBPHL,
MYCT1, MYL10, NCAPH2, NDP, NGB, NPAS4, NPM1, NR1D1, NRROS, NTNG2, NTRK2, NUTM2G, NXPE4, NXPH4, OAS3, ODF4, OPRK1, OPTC, OR10A2, OR11G2, OR5V1, OTOP2, OTX2, OXER1, PAGE2B,
PATE1, PATL1, PCDHA7, PDF, PHLDB2, PI15, PIK3R5, PLA1A, PLA2G2C, PLAAT4, PLEKHG4B, POLR2L, PON1, PPCS, PPFIBP1, PRB3, PRDM7, PRG4, PRR35, PRRT1B, PSD2, PSD3, QRFP, RAB3GAP1, RAG2,
RANBP3L, RASGRF2, RASL10A, RFNG, RGPD3, RGS11, RHCE, RIBC1, RNF103, RNF213, RNPC3, RPL39L, RPS4X, RRAS2, RSPH6A, RUFY2, S100A11, S100A14, S100Z, SCIN, SDSL, SEPSECS, SERPINB3, SERPINB5, SETD1A,
SGPP2, SH3TC2, SHC4, SIM1, SIM2, SIPA1L2, SIX1, SKIC3, SLC17A3, SLC22A14, SLC28A2, SLC28A3, SLC6A3, SLFN13, SLITRK1, SMAD3, SPATA9, SPMIP8, STING1, STK17B, STPG3, STRC, SUSD2, SYBU, SYNPO,
TBC1D13, TBC1D28, TBX22, TCHP, TEX12, TFF3, TGM1, TLDC2, TLN2, TMC2, TMC8, TMEM225B, TMEM235, TMEM238, TMEM31, TMEM82, TMIGD2, TPRG1, TPT1, TPX2, TRAPPC2B, TRAPPC2L, TREH, TRIML2, TUBB3,
TUBB8B, UCP3, UNC93A, USP27X, UXS1, VDR, VMO1, VPS53, VSTM2B, VWC2L, VXN, WDR35, WWTR1, XCR1, YY2, ZCCHC18, ZFP1, ZNF225, ZNF366, ZNF655, ZNF703, ZNF831, ZNF835
